Compound: imipramine
Species: Homo sapiens
Database: DSigDB
Evidence: expression signature from Connectivity Map microarrays

Up in PC3 cells (17):
- RCC1 (regulator of chromosome condensation 1)
- CXCL3 (C-X-C motif chemokine ligand 3)
- TMEM50B (transmembrane protein 50B)
- DUSP5 (dual specificity phosphatase 5)
- IL6 (interleukin 6)
- DNAJB9 (DnaJ heat shock protein family (Hsp40) member B9)
- KDM7A (lysine demethylase 7A)
- MEX3D (mex-3 RNA binding family member D)
- SDF2L1 (stromal cell derived factor 2 like 1)
- PIP5K1A (phosphatidylinositol-4-phosphate 5-kinase type 1 alpha)
- STC1 (stanniocalcin 1)
- CXCL8 (C-X-C motif chemokine ligand 8)
- PPP3R1 (protein phosphatase 3 regulatory subunit B, alpha)
- HDAC9 (histone deacetylase 9)
- HERPUD1 (homocysteine inducible ER protein with ubiquitin like domain 1)
- AP1S1 (adaptor related protein complex 1 subunit sigma 1)
- ICAM1 (intercellular adhesion molecule 1)
